CRCGN009_HEPG2_24H:F14
Homo sapiens, Harmonizome dataset Carcinogenome Chemical Perturbation Carcinogenicity Signatures

tolazamide 20.0 um perturbation at 24 h in HEPG2 (Carcinogenome)

Set type: small molecule perturbation
Association: gene-small molecule perturbation associations by differential expression of gene following small molecule perturbation
Measurement: gene expression by L1000 assay

Increased expression (36):
GATA3 LCN2 GPATCH8 NOTCH1 INPP4B ABCC5 MLLT11 PNKP EPHB2 DIPK1A TIAM1 GPER1 ABHD6 MAP7 BAMBI KIFBP NUDT9 BIRC2 NOSIP PPIC GDPD5 CHN1 PUM1 RAB3A MACROD1
GDF7 SLC39A6 ALKBH1 DCUN1D4 TBC1D12 CISH GADD45A CCNL2 PEX6 SMAD3 DTD1

Decreased expression (36):
GTPBP8 NUP93 NRIP1 HSD17B11 CCNB1 FASTKD5 PEG10 ST6GALNAC2 MAPK13 CNDP2 PCNA ITGB1BP1 SLC7A5 CD58 TARBP1 GNAS YME1L1 CASP7 TLR4 ASAH1 EIF5 CTNND1 DDX3Y GPN1 RPS4Y1
PTPN4 CSK ERP29 HSD17B10 CCNH PTH2R F8 PSMD2 LPIN2 PPP1R9A PLA2G15
